# CPC004 HT29 6H-niclosamide-10.0

Organism: Homo sapiens
Source: Enrichr library LINCS L1000 Chem Pert
Set type: genes differentially expressed after treatment with a drug or compound
Resource: https://clue.io/

Up-regulated or higher (68):
ADH5, ADRA2A, AMDHD2, ANP32A, APOE, ARHGAP28, ASRGL1, BATF, BMP3, BTG3, C5, CA12, CAPN10, CARMIL1, CAV1, CCL18, CCL25, CCT2, CDHR1, CLCN7, CLPX, COL8A2, CYP51A1, DCAF10, DDX28,
DMWD, DSG2, EP400, EPOR, EPPK1, ERG, ERG28, ERLIN1, FADS1, FAM53C, FBXL12, FOXO4, GRID2, GYS1, GZMA, HDC, HIGD1B, HNF4G, HSD17B11, JPT2, KIF5C, KLK3, MAIP1, MNAT1, NAXD,
NOS3, NPAS1, NRF1, OR10J1, PDIA5, RBM15B, REG1CP, RFX1, RRP8, SLC25A46, SMC1A, SNCA, SORBS3, STX1A, TCERG1, TRIM13, UBQLN2, ZNF787

Down-regulated or lower (30):
COMT, CAPRIN1, CNOT4, ATP5MJ, HSPH1, CLDN11, PSMG1, LPGAT1, PTMA, CAPNS1, ECEL1, CD164, PHGDH, AMH, APOA1, NPM1, IGHM, MELK, EED, NR4A2, PTK2, SNHG20, TICAM1, TMEM267, CTNNA1,
MACF1, KCNK7, MRPL15, ANGPT2, ARL1
